Organism: Homo sapiens
Source: Enrichr library LINCS L1000 Chem Pert
Set type: genes differentially expressed after treatment with a drug or compound
Resource: https://clue.io/

Up-regulated or higher (86):
SLC2A6, FAIM, ARID1A, CACNG5, GRN, CARMIL1, CHMP1B, CGREF1, AKT1, RHOV, CAMTA1, NABP1, EN1, UTP14A, CDC42EP1, FLJ42627, PSMB8, EZR, ASMTL, ADH5, EPHA3, CEP85, CACNG4, ATP2B1, KAT7,
ADAM11, ERAP1, BCLAF1, PSMD9, LOX, KHDRBS3, EDDM3B, AP3D1, PAX4, CLDN7, SPAG7, COL1A1, KLHL21, CSNK2A1, APOE, PTK2B, CEP68, PSMC4, TCP11L1, PRY, BCR, WSB1, CNPY2, DNAH6, CLU,
ATP13A3, DFFB, BBS4, JPT2, CETN1, ABCA4, ZC3H7B, GNL3L, ARHGAP22, ERAL1, FAM149B1, ENSA, PSIP1, CLN8, C19orf53, ADCY2, KCNJ3, COCH, GTF2H3, ARHGAP19, CDKN2D, PECR, GLUL, SKIC2, NKAPD1,
BACE1, MPC2, BIRC2, SLC5A6, MIA2, PLCE1, APC2, CNOT6, CD300A, ARHGAP35, ASPH

Down-regulated or lower (46):
- CBFA2T2 (CBFA2/RUNX1 partner transcriptional co-repressor 2)
- GMNN (geminin DNA replication inhibitor)
- INO80B (INO80 complex subunit B)
- CACYBP (calcyclin binding protein)
- ARHGEF18 (Rho/Rac guanine nucleotide exchange factor 18)
- FBN2 (fibrillin 2)
- GABBR1 (gamma-aminobutyric acid type B receptor subunit 1)
- NRTN (neurturin)
- FXYD5 (FXYD domain containing ion transport regulator 5)
- CDK1 (cyclin dependent kinase 1)
- ZNF232 (zinc finger protein 232)
- FGA (fibrinogen alpha chain)
- CENPC (centromere protein C)
- NRSN2 (neurensin 2)
- ICAM3 (intercellular adhesion molecule 3)
- DHX38 (DEAH-box helicase 38)
- FAM120A (family with sequence similarity 120 member A)
- QTRT2 (queuine tRNA-ribosyltransferase accessory subunit 2)
- NRG1 (neuregulin 1)
- COX7B (cytochrome c oxidase subunit 7B)
- HFE (homeostatic iron regulator)
- NR2E3 (nuclear receptor subfamily 2 group E member 3)
- ITGB2 (integrin subunit beta 2)
- PVR (PVR cell adhesion molecule)
- PPP1CA (protein phosphatase 1 catalytic subunit alpha)
- HMBS (hydroxymethylbilane synthase)
- EML3 (EMAP like 3)
- COX7A2 (cytochrome c oxidase subunit 7A2)
- SNHG20 (small nucleolar RNA host gene 20)
- HTR3A (5-hydroxytryptamine receptor 3A)
- INPP5B (inositol polyphosphate-5-phosphatase B)
- COPS8 (COP9 signalosome subunit 8)
- AP2B1 (adaptor related protein complex 2 subunit beta 1)
- ALDOA (aldolase, fructose-bisphosphate A)
- ABCE1 (ATP binding cassette subfamily E member 1)
- ANXA11 (annexin A11)
- PTPRCAP (protein tyrosine phosphatase receptor type C associated protein)
- ELK4 (ETS transcription factor ELK4)
- PRLH (prolactin releasing hormone)
- KCNMA1 (potassium calcium-activated channel subfamily M alpha 1)
- CNOT4 (CCR4-NOT transcription complex subunit 4)
- JADE2 (jade family PHD finger 2)
- NALF2 (NALCN channel auxiliary factor 2)
- ZNF329 (zinc finger protein 329)
- P4HA2 (prolyl 4-hydroxylase subunit alpha 2)
- CALM3 (calmodulin 3)

Set: CPC012 PHH 24H-BRD-K61717269-10.0
